Set: CPC005 HT29 24H-fgin-1-27-10.0
Species: Homo sapiens
Database: Enrichr library LINCS L1000 Chem Pert
Set type: genes differentially expressed after treatment with a drug or compound
Resource: https://clue.io/

Up-regulated or higher (45):
- ABHD2 (abhydrolase domain containing 2, acylglycerol lipase)
- ADH5 (alcohol dehydrogenase 5 (class III), chi polypeptide)
- APOOL (apolipoprotein O like)
- ASB4 (ankyrin repeat and SOCS box containing 4)
- ASRGL1 (asparaginase and isoaspartyl peptidase 1)
- BCKDK (branched chain keto acid dehydrogenase kinase)
- BCL10 (BCL10 immune signaling adaptor)
- BMP7 (bone morphogenetic protein 7)
- BTBD2 (BTB domain containing 2)
- BTF3P11 (basic transcription factor 3 pseudogene 11)
- C2CD5 (C2 calcium dependent domain containing 5)
- C5 (complement C5)
- CBLL1 (Cbl proto-oncogene like 1)
- CDHR1 (cadherin related family member 1)
- CHD3 (chromodomain helicase DNA binding protein 3)
- CPA4 (carboxypeptidase A4)
- CRBN (cereblon)
- CTRB2 (chymotrypsinogen B2)
- DLK2 (delta like non-canonical Notch ligand 2)
- DSP (desmoplakin)
- DYNC1LI2 (dynein cytoplasmic 1 light intermediate chain 2)
- ELK4 (ETS transcription factor ELK4)
- FBXO9 (F-box protein 9)
- GDI2 (GDP dissociation inhibitor 2)
- GNL3L (G protein nucleolar 3 like)
- GRID2 (glutamate ionotropic receptor delta type subunit 2)
- IFRD1 (interferon related developmental regulator 1)
- ILK (integrin linked kinase)
- JUN (Jun proto-oncogene, AP-1 transcription factor subunit)
- MAIP1 (matrix AAA peptidase interacting protein 1)
- NALF2 (NALCN channel auxiliary factor 2)
- NQO2 (N-ribosyldihydronicotinamide:quinone dehydrogenase 2)
- PLXDC1 (plexin domain containing 1)
- PLXNA1 (plexin A1)
- PMM2 (phosphomannomutase 2)
- PROS1 (protein S)
- PSORS1C2 (psoriasis susceptibility 1 candidate 2)
- RPL18 (ribosomal protein L18)
- SIKE1 (suppressor of IKBKE 1)
- SNCA (synuclein alpha)
- SOX11 (SRY-box transcription factor 11)
- SSTR3 (somatostatin receptor 3)
- STXBP2 (syntaxin binding protein 2)
- TRIM13 (tripartite motif containing 13)
- ZNF10 (zinc finger protein 10)

Down-regulated or lower (15):
JMJD6 NPY CCDC92 CAPN1 IL1R1 DNAJC9 IVD BUB1B TMEM109 BAD DENND3 HES1 GGA2 CDK2 ABCG1
